# LJP008 HCC515 24H-(+)-JQ1-0.37

Organism: Homo sapiens
Source: Enrichr library LINCS L1000 Chem Pert
Set type: genes differentially expressed after treatment with a drug or compound
Resource: https://clue.io/

Up-regulated or higher (80):
- AAMDC (adipogenesis associated Mth938 domain containing)
- AKAP12 (A-kinase anchoring protein 12)
- AKR7A2 (aldo-keto reductase family 7 member A2)
- ALDH2 (aldehyde dehydrogenase 2 family member)
- ALDH3A2 (aldehyde dehydrogenase 3 family member A2)
- ARL8B (ARF like GTPase 8B)
- ASMTL (acetylserotonin O-methyltransferase like)
- BNIP3L (BCL2 interacting protein 3 like)
- C14orf132 (chromosome 14 open reading frame 132)
- CAB39 (calcium binding protein 39)
- CAP1 (cyclase associated actin cytoskeleton regulatory protein 1)
- CD81 (CD81 molecule)
- CIRBP (cold inducible RNA binding protein)
- COG5 (component of oligomeric golgi complex 5)
- CPNE3 (copine 3)
- CSTB (cystatin B)
- CYB5R3 (cytochrome b5 reductase 3)
- CYFIP2 (cytoplasmic FMR1 interacting protein 2)
- DAZAP2 (DAZ associated protein 2)
- DEFB1 (defensin beta 1)
- DNAJC6 (DnaJ heat shock protein family (Hsp40) member C6)
- DSP (desmoplakin)
- DUSP10 (dual specificity phosphatase 10)
- FKBP1B (FKBP prolyl isomerase 1B)
- FOXO3 (forkhead box O3)
- FUCA1 (alpha-L-fucosidase 1)
- GPR137B (G protein-coupled receptor 137B)
- GPX1 (glutathione peroxidase 1)
- GSTM3 (glutathione S-transferase mu 3)
- H1-2 (H1.2 linker histone, cluster member)
- H2AC6 (H2A clustered histone 6)
- H2BC12 (H2B clustered histone 12)
- H2BC12L (H2B clustered histone 12 like)
- H2BC21 (H2B clustered histone 21)
- H2BC5 (H2B clustered histone 5)
- H2BC6 (H2B clustered histone 6)
- H2BC9 (H2B clustered histone 9)
- H3C10 (H3 clustered histone 10)
- H4C8 (H4 clustered histone 8)
- HADHB (hydroxyacyl-CoA dehydrogenase trifunctional multienzyme complex subunit beta)
- HK1 (hexokinase 1)
- IFI27 (interferon alpha inducible protein 27)
- KLHL24 (kelch like family member 24)
- KRT6A (keratin 6A)
- KRT7 (keratin 7)
- LGMN (legumain)
- LRPAP1 (LDL receptor related protein associated protein 1)
- MAPK1IP1L (mitogen-activated protein kinase 1 interacting protein 1 like)
- MMD (monocyte to macrophage differentiation associated)
- MTSS1 (MTSS I-BAR domain containing 1)
- MYO6 (myosin VI)
- NQO1 (NAD(P)H quinone dehydrogenase 1)
- PALLD (palladin, cytoskeletal associated protein)
- PAPSS1 (3'-phosphoadenosine 5'-phosphosulfate synthase 1)
- POLD4 (DNA polymerase delta 4, accessory subunit)
- POLR2L (RNA polymerase II, I and III subunit L)
- PRAF2 (PRA1 domain family member 2)
- PRAME (PRAME nuclear receptor transcriptional regulator)
- PSAP (prosaposin)
- RHOA (ras homolog family member A)
- RTN3 (reticulon 3)
- SAT1 (spermidine/spermine N1-acetyltransferase 1)
- SCG2 (secretogranin II)
- SCGB2A2 (secretoglobin family 2A member 2)
- SDCBP (syndecan binding protein)
- SERPINA3 (serpin family A member 3)
- SGCB (sarcoglycan beta)
- SOD1 (superoxide dismutase 1)
- SQSTM1 (sequestosome 1)
- STK39 (serine/threonine kinase 39)
- STXBP1 (syntaxin binding protein 1)
- TMEM50A (transmembrane protein 50A)
- TPP1 (tripeptidyl peptidase 1)
- TRIM33 (tripartite motif containing 33)
- TSPYL5 (TSPY like 5)
- TUBA1A (tubulin alpha 1a)
- TXNRD1 (thioredoxin reductase 1)
- UBE3B (ubiquitin protein ligase E3B)
- VCL (vinculin)
- WASHC4 (WASH complex subunit 4)

Down-regulated or lower (85):
ADGRE5, APOBEC3B, APOBEC3G, AQP3, BCL2A1, BDH1, BIRC5, CASP7, CCL2, CCNA2, CDK1, CDK4, COL4A2, CXCL12, CXCL14, CXCL2, CXCL8, CYB561, DCK, DKK1, DLK1, DMD, DTL, FABP7, FBL,
FBN2, FCN1, FHL2, FOSL1, GBP1, HBB, HOPX, HOXA5, HPGD, IGF1, IGHD, IGKC, IGKV4-1, IGL, IGLJ3, INAVA, JADE2, JCHAIN, LGALS3BP, LTF, LYZ, MAD2L1, MCAM, MCM2, MNDA,
MYBPC1, MYC, MYOF, P3H2, PALMD, PCLAF, PDLIM1, PLAC8, PLK1, PLK2, POLE2, PYCR1, RFC3, RGS2, RHOBTB3, RRM2, S100A12, SERPINA1, SKP2, SMYD2, SORBS3, SPRY1, SPRY2, SUV39H1, TARP,
TIMM9, TLCD3A, TMEM97, TNNC1, TOP2A, TRIP13, TSPAN8, VDAC1, WNT5A, YWHAE
